Organism: Homo sapiens
Source: Harmonizome dataset Carcinogenome Chemical Perturbation Carcinogenicity Signatures
Set type: small molecule perturbation
Association: gene-small molecule perturbation associations by differential expression of gene following small molecule perturbation
Measurement: gene expression by L1000 assay

Increased expression (9):
- OXSR1 (oxidative stress responsive kinase 1)
- NR3C1 (nuclear receptor subfamily 3 group C member 1)
- ABHD6 (abhydrolase domain containing 6, acylglycerol lipase)
- AGR2 (anterior gradient 2, protein disulphide isomerase family member)
- PPARG (peroxisome proliferator activated receptor gamma)
- SLC1A4 (solute carrier family 1 member 4)
- PEX11A (peroxisomal biogenesis factor 11 alpha)
- TBX2 (T-box transcription factor 2)
- AURKB (aurora kinase B)

Decreased expression (14):
MSMO1, HMGCS1, CCNB2, RNF167, THAP11, MVD, PFN1, HOXA5, SQLE, CYP51A1, ACAD10, SPACA9, NGRN, LCN2

Gene list: CRCGN017_MCF10A.WT.HP_24H:B14
indole 33.33 um perturbation at 24 h in MCF10A.WT.HP (Carcinogenome)
